Organism: Rattus norvegicus
Source: Enrichr library DrugMatrix
Set type: genes differentially expressed in rat or human cells and tissues after a compound
Resource: https://ntp.niehs.nih.gov/drugmatrix/

Up-regulated or higher (401):
Slc4a4, Fbxo9, Cox15, LOC120102456, Ciapin1, Ak4, Btf3, Inpp5b, Nubp1, Podxl, Cyb5a, Kif21a, Snx5, Acaa2, Stx7, Oxa1l, Pttg1ip, Clpx, Hnrnpf, Hmgn1, Gclc, RGD1565889, Lamp1, Msrb1, Rnf181,
Cxcl16, Cltrn, Agxt2, Srsf5, Slc25a45, Higd2a, Gatm, Snw1, Fmo3, Aadat, Dek, Tsc22d1, Adss2, Pah, Dstn, Cdc42, Sf3b2, Eif4g2, Pole4, Slco1a8, Calm3, Galnt11, Nit1, Bkgd, LOC103690178,
Ppm1b, Ccn2, Fcgr3a, Ppp2ca, Mtmr6, Acd, Hadh, Adora3, Bzw1, Tmem167b, Dpys, Arf4, Rhoa, Smpd1, Tmed10, Picalm, Kcna2, Ppp2r1b, Slc22a12, Sumo3, Ube2b, Slc22a18, Tmlhe, Cul3, Hmga2,
Alad, Lgals3bp, Hnrnpa1, Galm, Hdac6, Slc25a10, Ybx3, Fmo1, Eef1g, Slc49a4, Folr1, Spcs3, Syncrip, Pgam1, Perp, Ceacam9, Mbd3, Cfl1, Grhpr, Cd74, Tomm22, Taldo1, Bri3, Plekha1, Pgap6,
Plbd2, Rdh16, Prpsap2, Gabarap, Nlgn2, Nme3, Gnb1, Psat1, Chpt1, Ube2z, Umod, Smad5, Pdk2, Mtch2, Cndp1, Acox1, Mgat1, Prelid1, Clic4, Slc37a4, Gk, Dhtkd1, Cox18, Sec31a, Pbld1,
Cltc, Ndufs7, Slc3a1, Cth, Rad23b, Dusp2, Slc38a3, Anp32e, Klf9, Cib1, Plekhb2, Selenop, UGT1A6, Polr1c, Mccc1, Etnk1, Tsen34, Ctss, Il33, Nr1h4, Srrm2, Ddx27, Rab29, Lypla2, Dhrs1,
Atp6v1a, Mgp, Msh2, Spred2, Nherf1, Ivns1abp, Macir, Hal, Slco1a1, Sec11a, Kmt5a, Glb1, Nipsnap1, Gpx3, Lmcd1, Mrfap1, Rab11b, Ptgds, Igsf11, Copb2, Rock2, Eci3, Samm50, Cpq, Dusp7,
Atp5f1d, Emc3, Echs1, Cpeb4, Cmpk1, Ctsc, Mgst1, Gpha2, Maf, Abtb2, Maf1, Wdr83os, Olr1, Acss2, Chd7, Emc6, Fbln5, Terf2ip, Pecr, Vdac2, Ndufa3, Ces1c, Rnf10, Serp1, Guk1,
Hbs1l, Rbpms2, Thada, Cyp1a1, Smad4, Sfr1, Slc22a2, Sub1, Tbc1d14, LOC302085, Dio1, Atad1, Ndufaf8, Sdcbp, Ctdsp1, Nus1, Hnrnpk, Dus1l, Cdo1, Atp5mc2, Agpat1, Abhd17c, C17h6orf62-ps1, Gstt3, Degs1,
Cxcl12, Cyp4a8, Kti12, Lage3, Pcbp4, C1qbp, Tmem134, Odc1, Tns1, Hibadh, Sypl1, Dcph1, Sdhb, Nptxr, RT1-DMb, Cux1-ps1, Cyp2e1, Slc22a5, Epcam, Akr7a3, Uso1, Idh3g, Cisd1, Rrp7a, Unc5a,
Tpm4, Pccb, Nr0b2, Resf1, Gtf3c5, Atp5f1a, Kansl2, Myo9a, Psma1, Pyroxd2, Pcbp1, Bckdk, Nat8f3, Ubqln1, Mbtps1, Aifm1, Coa5, Tnfsf12, Atp6ap2, Acy1, Camta2, Pnp, Gucy1b2, C13h1orf115, Agrn,
Scnm1, Cyp51, Plac8, Adi1, Atp5mc3, Snx3, Ephx1, Os9, Iah1, Dmgdh, Rnf5, Aspa, Slc7a12, Cd63, Usp2, Me1, Slc25a3, Plau, Larp4b, Canx, Slc19a1, Prkd3, Kiaa1191, Rtl8a, Slc7a7,
Cycs, Ndrg1, Dpp4, Clp1, Rhot1, Ctbp1, Atp1b3, Arid2, Pxmp4, Sptbn1, C1qc, Tln2, Sccpdh, Sult1c2a, Tspan3, Cdk19, Ndufb11, Pkig, Anapc2, P4hb, Gdf15, Lyplal1, Dst, Adh1c, Pgrmc1,
Igfbp3, Nme1, Kdelr1, Crtap, Cxcl10, Tmbim6, Glul, Abhd14a, Dnpep, Ccdc47, Lypla1, Ethe1, Rin2, Rapgef5, Gdi2, Vps51, Lamtor1, RT1-Da, Slc27a2, Herpud1, Pck1, Gclm, Eif5, Hypk, Pnpla2,
Cdkn1a, Ggh, Tmem252, Col6a3, Ppfia4, S100b, Ccni, Psmd2, Rps8, Rnf19a, Atrnl1, Ifngr1, Hnmt, Cyp2c11, Npm1, Pabir1, Slc6a18, Rnpep, Slc22a1, Acsm2, Cotl1, Minpp1, Enpep, Aldh6a1, Nedd4,
Bud31, Fkbp5, Acta2, Rraga, Btbd2, Mmp2, Cnpy3, Ezr, Klc2, Hsbp1, Cox5a, Psmd3, Mdh1, Mllt6, Mgat3, Atp1a3, Stmp1, Tacr1, Fhl1, Wbp2, Rida, Ppp1r1b, Cryz, Gal, Gstp1,
Xxylt1

Down-regulated or lower (199):
Abcc4 Abhd14b Acaa1b Acadvl Acot9 Adamts1 Ahcy Akr1b1 Alas2 Anapc11 Ankrd13c Anpep Anxa1 Apcs Apoe Apoo Atp1b1 Atp2b1 Atp5mc1 Atp5mf B3galnt1 Bckdhb Bola1 Btg2 C18h18orf32
Capn1 Capn15 Cbs Ccl2 Cdc50a Cdhr5 Chchd3 Clcnka Cmbl Commd6 Comt Cops4 Coro1b Cox7b Crb3 Cryab Cxxc5 Ddc Defb1 Diaph1 Dnajc15 Dyrk2 Eef2 Egf Ehd4
Eif4e Fahd2a Flna Fmc1 Fos Fth1 Fxyd2 G6pc1 Gchfr Glod5 Gnai3 Gsta2 Gsta3 H1f0 Hao2 Hdip1 Hexa Hnrnpm Hsd17b10 Hspa5 Hspa8 Hspe1 Ibsp Igfbp5 Inmt
Ints13 Ipmk Irf2bpl Isyna1 Kank1 Khk Klc1 Krt7 Lamtor2 Ldha Ldhal1 Lrp2 Lrpap1 Mrpl28 Mrps23 Mrps35 Mtarc2 Mtpn Mxd4 Myh9 Ncoa1 Ndufa5 Ndufb10 Ndufb7 Ndufb8
Ndufs2 Ndufv2 Nedd8 Nfib Nid2 Nme2 Osgin1 Pacc1 Pank4 Pcolce Pdgfa Pfdn5 Pgcka1 Pgk1 Popdc2 Ppp1r1a Ppp2cb Prodh2 Prph Psma5 Psmb3 Psmb4 Psmb7 Psmc2 Psme1
Psph Pts Ran Rbis Rbp1 Retsat RGD1564906 RGD1565157 Rnaset2 Rpl10 Rpl10a Rpl12 Rpl23 Rpl32 Rpl35a Rpl39 Rpl6 Rps11 Rps15 Rps17 Rps19 Rps3a Rps6 Rpsa Rreb1
S100a13 S100a16 S100a4 Sar1b Sars1 Sdhd Selenof Selenoh Selenow Slc25a30 Slc31a2 Snrnp27 Sod1 Sod2 Son Sostdc1 Sparc Spp1 Spp2 Stat2 Stmn1 Stt3b Tagln Tagln2 Tbca
Tceal9 Tff3 Tgm2 Tgoln2 Timm10 Timm13 Tmem14c Tmem256 Tmem97 Tpm2 Trim35 Txn1 Uap1l1 Uqcc2 Uqcrh Urod Use1 Vegfa Vps36 Washc3 Wsb2 Ybx1 Zfp36l1 Zfp36l2

Gene list: Levofloxacin-739 mg/kg in Water-Rat-Kidney-3d
